Organism: Rattus norvegicus
Source: Enrichr library DrugMatrix
Set type: genes differentially expressed in rat or human cells and tissues after a compound
Resource: https://ntp.niehs.nih.gov/drugmatrix/

Up-regulated or higher (302):
Aadac, Aadat, Abat, Abcb11, Acadl, Acadm, Acox1, Acox2, Adh1c, Adora3, Adra2b, Adtrp, Agpat2, Ahcy, Akap4, Akr1c14, Aldh3a2, Ankrd13c, Anpep, Ap2m1, Apoa2, Apoa5, Apoe, Arl2bp, As3mt,
Asgr1, Tat, Atp5f1a, Atp5mc3, Atp5mf, Babam2, Bcap31, Bckdhb, Bola1, Bpnt1, C1galt1c1, C1qa, C1qbp, C3, C4bpb, Calm2, Cbs, Cdh17, Cdv3l1, Cert1, CES5, Cfap20, Chchd3, Chmp5, Chpt1,
Chst10, Churc1, Cisd1, Cldn3, Clk4, Clta, Cltc, Cmbl, Cmpk1, Cnot10, Copa, Cops6, Coq3, Cox7b, Cp, Cpt1a, Crot, Ctsl, Cxcl9, Cycs, Cyp2c11, Cyp2e1, Cyp2f4, Cyp3a18, Cyp3a23-3a1,
Cyp3a9, Cyp7a1, Cyp8b1, Dapk1, Ddc, Decr1, Dgat2, Dhtkd1, Diaph1, Dpp4, Dpyd, Dpys, Dstn, Dusp3, Dync1i2, Ece1, Emc2, Emc3, Ephx2, Esd, Etfb, F5, Faap24, Fbxo9, Fbxw5,
Fem1b, Fetub, Fgf9, Ftcd, G0s2, Gc, Glod5, Gls2, Glul, Glyatl2, Gnai3, Gnmt, Gpat4, Gstt3, Hacl1, Hadh, Hadhb, Hao2, Havcr1, Herpud1, Hmga2, Hmgcs1, Hnrnpm, Hp, Hrg,
Hsd17b12, Hsd17b6, HSD3B, Hsd3b7, Hspa5, Hspa8, Ibsp, Ifngr1, Il6r, Immt, Inhbe, Insig2, Ip6k1, Irak1, Irf7, Isca2, Itih3, Jtb, Kdelr1, Pnp, Kmt2b, Ldha, Ldhal1, LOC366772, Maob,
Map2k5, Mat1a, Mdh2, Mfn2, Mfsd2a, Mgat3, Mrps33, Msmo1, Mtarc2, Mxd4, Naxd, Ndfip1, Ndufa5, Ndufs6, Nek7, Nlgn2, Nnt, Nomo1, Nptxr, Nqo1, Oas1k, Os9, Osbpl9, P4hb, Pacc1,
Pah, Pbld1, Pcca, Pck1, Pecr, Pex5, Pgam1, Pgk1, Pgrmc1, Phb2, Pitpnb, Pkdcc, Pld2, Pmpca, Polg2, Pon2, Popdc2, Ppcs, Ppp1cb, Ppp1r3c, Ppp2r5e, Prdx1, Prelid1, Prps1, Psma4,
Psma5, Psmc2, Psmd2, Psmd5, Psme1, Ptcd3, Qprt, Rab17, Rab5if, Rbbp7, Rbis, Rbm8a, Rbp1, Rcl1, Rdh7, Retreg1, Retsat, Rfk, RGD1561181, RGD1564906, Rida, Rmnd5a, Rnase4, Rnf130, Rpl23,
Rps15, Rps3a, Rps6, Rps8, Rpsa, Sdcbp, Sdf4, Sdhd, Sds, Sec23b, Selenop, Sephs2, Serpina10, Serpina3m, Serpind1, Sert1, Sfpq, Shfl, Shmt2, Slc22a18, Slc25a3, Slc38a2, Slco2b1, Smad5, Smco4,
Smim14, Smim7, Snrpel1, Snw1, Sod1, Spcs3, Srsf11, Stac3, Stard7, Stat3, Stbd1, Sts, Sult1a1, SULT1C1, Sult1e1, Sult2a1, Sypl1, Tacr1, Tcp1, Tent2, Tfam, Tfrc, Tgoln2, Timm13, Tm4sf4,
Tm9sf2, Tmed2, Tmed9, Tmem14c, Tmem150a, Tomm22, Trappc13, Trim5, Tsen34, Tsku, Ttc19, Ttn, UGT1A6, Ugt2b15, Uqcrc2, Uqcrh, Urod, Usp18, Vdac2, Vdac3, Vmp1, Vps51, Vtn, Zc3h15-ps3, Zfp110,
Zfp260, Zfp354a

Down-regulated or lower (298):
Acly, Prph, Inmt, Sdf2l1, Tmbim6, Rarres2, Prdx4, Mrps11, Gdi2, Fah, Tnfrsf9, Rpl6, Atp5mc1, Pdk1, RGD1565157, Adipor2, Rai14, Mrpl32, Gnpnat1, Usp3, Ugp2, Fam162a, Gphra, Mtch2, Ppp1ca,
Perp, Fabp1, Psmd6, Ephx1, Thada, Depp1, Slc22a1, Mpc1, Echdc1, Rps11, Atp6v0b, Naxe, Nit2, Sccpdh, Csad, Yipf1, Rpl32, Anapc11, Amacr, Srd5a1, Tnfsf12, Mpnd, Fgb, Comt, Col18a1,
Msrb1, Cavin3, Id3, Stard10, Wfdc2, Prkd3, Hspb3, Agt, Cd302, Slc66a2, Azgp1, Washc3, Gch1, Osgin1, Mgat4b, Rnls, Akr1a1, Usp5, Tmed7, Echs1, Sdc2, Cyp2c22, Fkbp11, Rnf10, Cxxc5,
Zfp36l1, Zfp36, S100a16, Mvk, Clic2, Ypel3, Atp5f1d, Acta2, Farsb, Ak3, Pth2r, Psmb9, Acp3, Serping1, Proc, Tmem176a, Mrpl16, Urah, Cyp2c6, Lhpp, Eef1b2, Fads1, Ces1c, A2m, Gbe1,
Ran, Marchf6, Gamt, Pon1, Rps19, Alb, Park7, Acaa1b, Ang, Ndufv2, Adora1, Pigr, Serpina3n, LOC685548, Cela1, Abhd14b, Eif2s2, Gadd45gip1, Enpp2, Prodh1, Tst, Pxmp2, C1h11orf98, Fth1, Acaa2,
Polr2i, Atp5po, Ndufb8, Nme3, Grpel1, Lcat, Lamtor1, Mrps24, RGD1309362, Slc6a13, Cideb, Ncln, Sparc, Slc40a1, RT1-Da, Rdh11, Trap1, Lamp2, Pgap6, LOC120101643, Tmem205, Eci3, Tmem53, Yrdc, Pdk2,
Cpq, Akr7a3, Rps17, Fcgrt, Fabp7, Psma6, Tbca, Hacd2, Rpl12, Cyb5a, Ssr2, Cstb, Tmem50a, Slc38a3, Nrep, Sc5d, Clu, Pyroxd2, Mtarc1, Manf, Ube2z, C9, Timm8a1, Lamtor2, Cyp2a2,
Ca3, Amfr, Katnbl1, Baat, Psmb10, Nubp1, Optn, Plpp3, Acsl4, Mgst1, St3gal6, Psmb4, Slc19a2, Ebp, Rnf5, Brd2, Txn1, Otc, Ppp2r1b, Erp29, Nsdhl, Prodh2, Cpb2, Rpl39, Tuba1b,
Hhex, Mrpl17, Nupr1, Grhpr, Arpc1a, Nap1l4, Sar1b, Stap2, Uqcc2, Rnf139, Macrod1, Iah1, Tmem126a, Nfib, Ethe1, Ccl6, S100b, Selenof, Mrps35, Tram1, Bsg, Cox7a2l, Cib2, Hspe1, Adi1,
Mgmt, Baz1b, Plbd2, Pc, Fasn, Rpl10, Ndufs7, Arg1, Cxcl1, Hpn, Txndc12, Serpina3c, Pabir1, Erlin1, Atp6v1c1, Apoa1, Egfr, Ndufb11, Banf1, Gchfr, Cdo1, Kcna2, Gemin6, Pklr, Peli1,
Rps10, Cdc42, Rpl35a, Selenbp1, Slc10a1, Adhfe1, Plg, Aldh6a1, Acsl1, Asic3, Slc25a10, Ubl3, Pemt, Col4a1, Bkgd, Eif2s1, G6pc1, Lage3, Hspb8, Upb1, Cyp1a2, Pnrc1, Nfe2l2, Tpsb2, Dctpp1,
Psmb7, Pts, Gstm1, Gsta3, Pebp1, Gsta2, Gda, Lrp1, Cyp51, Gys2, Vps29, Khk, Dio1, Pmvk, Nsmaf, Ppa1, Dhrs1, Fndc3a, Psme2, Atp5f1c, Fads2, Creg1, Slc25a30

Gene set: Metronidazole-50 mg/kg in Water-Rat-Liver-0.25d
